# CDH2

Organism: Homo sapiens
Source: CM4AI KOLF21J CRISPRi Gene Perturbation Atlas, Harmonizome

Up-regulated genes (327):
LSMEM1 ARHGAP29 MAFF REEP4 TFAP2E CALM3 SPAG1 CLK2 FGF7 CD200R1 TNFRSF1B VEGFB CFAP36 FAM209B CITED1 STAT4 GDF6 POU2AF1 SPDYE6 ANKRD31 IK TTLL2 POTEF KLK4 ENPP2
HAAO DDX43 GOT1 DPEP1 SMIM31 CETP DHRS9 EYA1 PLXDC1 BMP2 SELENOW CIITA ELMOD1 SLC30A10 PASK MRPL19 LYL1 RBFA SEC14L4 ACHE GPR155 PKLR APCDD1 NAGA GNGT1
STYK1 LECT2 BRCA2 ATP4A HPGD EIF3K RAD9B SLC14A2 MYO3B C22orf31 BAIAP3 MLXIPL DECR2 TMIGD3 STS LBP NCR1 CLCN1 EBF4 MPZL1 GNAT3 COX8C OR4D1 GPC1 RNF185
ITGB1BP2 NELL1 SPART FSHR FAM167A SLC4A9 USP42 SAXO5 CCDC124 GRK7 CD81 MCAM HDGFL2 CYB5R3 SYCP1 MASP1 EGR1 DYNC1I1 SHC4 CYP2A13 HEPN1 LMO7 AMIGO1 ELMO3 NIPAL4
IGFBP7 DNAI2 GINS1 AGBL1 DRICH1 PKM CD248 LRRC74A RELT HLA-G JAML CLEC4G PSMD11 SLC15A1 FSCN3 DHX58 MBIP ADH4 SOX6 CD5 CLPP EFHB HECTD4 CDC42EP5 PON3
C1QTNF12 MIA2 MANSC1 SNRNP48 VPS39 CLEC4C CTCFL ABCB11 STARD6 GYPB TAPBPL LY6L NEURL1 ITGB7 ASPHD1 SYNDIG1L SCML4 CLDN22 P2RY13 TBC1D5 RAI1 APOLTP SPAAR TSKS CATSPERT
VENTX DMPK HES4 LMX1B KIF20A PRRT1B BRD9 NXPH4 RAB27B MYRF PSD4 KY ABCB4 NHLH1 MAEL NRGN SMARCE1 PKP3 VSTM2B KLF2 BBOX1 KIAA1755 SLIT1 LURAP1L STPG1
PLK5 PMP22 SGMS2 PRR4 OR2AT4 E2F7 DHRS2 TRIM15 NUDT18 DAND5 GFY EID3 ABR ST8SIA5 KCNH3 CCNI2 HSF5 ADGRF5 PCDH12 CRLF1 QRICH2 ALOXE3 DCAF12L1 LRRN1 LINC02798
IFTAP LIPH ZNF540 SFN ARPC3 MRRF MLANA EPHA10 ABO ZNF747 C5orf24 MAP1LC3B2 PSMB9 FMO2 CORIN NFKBID AURKB SSTR1 TMEM265 PDCD1 JOSD1 MAB21L2 ACKR3 KRTAP13-4 CBY2
CREG2 FOSL1 CRIPTO OR56A1 DTX1 RPL39L FGF8 CLEC5A POU6F2 PLOD2 SUMF2 NPIPA8 CKM ITIH5 SHOX KLK8 ARHGAP40 PABPC1L2A AHSP MOG TNFSF13 SCN4A UNC13C BST1 TINCR
FBXO40 SPATC1 NPIPB15 CA7 IFFO1 SERINC5 ZC3HAV1L MAP1LC3C PRRG2 WDR93 XKR3 TMEM278 CA10 CCM2L RPS15 SLC16A3 TTC22 EDDM13 TF CFAP206 APOA1 RASIP1 DDOST SERPINB3 ZNF446
CNTN4 PLPPR5 SSTR5 AGAP2 SDR42E2 MYH7B LOC124902694 TLCD1 GAL SOX8 COX7C FAM24B CAPN14 EPCIP FAM81B MED25 RPA2 CHRFAM7A SPMIP8 OPLAH EBI3 ADRB3 EXOC6B TESPA1 DQX1
TEX29 IGFL4 C11orf52 TFAP4 NUDT14 SNAI1 GBP3 MIA PLAAT3 H2AC15 SIRT4 P2RX3 VPS37C CCR6 EVA1B ARHGAP9 SERTM1 MYRIP TMEM45B C2orf15 RNASE6 KLK14 USP22 ZXDB DENND2B
ADAMTS4 STMN2
